Silenced gene: LACC1
Species: Homo sapiens
Database: CM4AI KOLF21J CRISPRi Gene Perturbation Atlas, Harmonizome

Up-regulated genes (219):
AANAT, ACER1, ACKR5, ADAM8, ADAMTS16, ADORA2A, ADORA3, ALG1L2, ALKAL1, ALLC, ALOX15, APOBEC4, ARHGAP15, ARHGAP30, ARL5C, AVPI1, B3GNT9, BANF2, BIRC2, BRDT, BRINP2, BTC, C13orf46, C16orf78, C22orf42,
CABP1, CBLN3, CCDC14, CCL27, CCNB3, CD163, CD52, CES5A, CFAP126, CFAP276, CFI, CFP, CHRFAM7A, CHRNB4, CIMIP2C, CLEC2B, CLEC5A, CNTN6, COL8A2, CORO6, COX6A2, COX7A2, CPA4, CPLX1, CPSF4L,
CSNK2A2IP, CTSE, CYP21A2, CYP26C1, DDX53, DGCR6, DNAJB4, DPP10, DPYSL4, DRD3, DSPP, EFNB2, EIF2AK3, ELAVL3, EQTN, EVPL, EXT1, F2, FADS6, FAM209B, FBLN1, FMN2, FOXC1, FOXD4, FRMD7,
FTSJ1, GDNF, GIP, GJB2, GJB3, GLYATL1B, GMCL2, GOPC, GP6, GPR157, GPR20, GRIFIN, GSC, GSG1, H1-8, H2BC1, H3-5, H4C11, HHIPL2, HPX, HRH1, HSD17B13, HSFX3, HTR3B, IFITM5,
IHO1, IL16, IL36G, JOSD2, KCND1, KIRREL1, LCN1, LILRB3, LOXHD1, LPA, LRIT3, LRRC14B, LRRC43, LST1, MANEA, MFHAS1, MIF, MIP, MMD2, MROH2A, MTHFD1L, MTNR1A, MYBPC1, MYL10, MYOCOS,
NANOS3, NDRG1, NELL1, NLRP1, NLRP7, NOTCH2, NPPC, NPR3, NR4A3, NR5A1, NYX, OAS3, OR10AG1, OR13A1, OR52E8, OR52H1, OSTN, OTOF, OXER1, PCP4L1, PGBDF, PHF24, PIWIL3, PLA2G1B, PLAA,
PLCD4, PLXDC1, PNLIPRP3, PNPLA5, POLR1F, PPP1R27, PRDM6, PSMA8, RAD21L1, RASD1, RASGRF1, RB1, REELD1, RET, RGL4, RHEX, RNF19A, RPS27, RPS8, SCG2, SERTM1, SH3TC2, SLC22A16, SLC36A3, SLC38A7,
SLC47A2, SLC7A9, SLX1B, SMIM10L1, SPACA3, SPACA4, SPATA4, SPDYE3, SPMIP7, SPRN, SPRR2F, ST6GALNAC2, STH, STX3, SUN3, TAS2R19, TAS2R30, TBX20, TDRD9, TEX12, TGIF1, TLN1, TMEM215, TMEM31, TMIE,
TNFRSF13C, TNFSF10, TNFSF4, TNIP3, TNPO1, TPD52L2, TSKS, UPF3B, USH1C, USP18, VEGFB, WDR87, XCL1, YAF2, ZAN, ZNF492, ZNF554, ZNF705A, ZSCAN18
